# MGS782 Murine age13wk heart beta1 Gly389 transgenic v WT GSE11887

Organism: Mus musculus
Source: Enrichr library SysMyo Muscle Gene Sets
Set type: genes differentially expressed in disease samples or models against controls
Resource: http://sys-myo.rhcloud.com/

Down-regulated or lower (147):
- 6720427I07Rik (RIKEN cDNA 6720427I07 gene)
- A330023F24Rik (RIKEN cDNA A330023F24 gene)
- Abat (4-aminobutyrate aminotransferase)
- Acad12 (acyl-Coenzyme A dehydrogenase family, member 12)
- Acad8 (acyl-Coenzyme A dehydrogenase family, member 8)
- Acadm (acyl-Coenzyme A dehydrogenase, medium chain)
- Acads (acyl-Coenzyme A dehydrogenase, short chain)
- Acadsb (acyl-Coenzyme A dehydrogenase, short/branched chain)
- Acadvl (acyl-Coenzyme A dehydrogenase, very long chain)
- Acat1 (acetyl-Coenzyme A acetyltransferase 1)
- Acer2 (alkaline ceramidase 2)
- Aco2 (aconitase 2, mitochondrial)
- Acss1 (acyl-CoA synthetase short-chain family member 1)
- Acta1 (actin alpha 1, skeletal muscle)
- Adhfe1 (alcohol dehydrogenase, iron containing, 1)
- Aldh1l2 (aldehyde dehydrogenase 1 family, member L2)
- Aldh2 (aldehyde dehydrogenase 2, mitochondrial)
- Aldh6a1 (aldehyde dehydrogenase family 6, subfamily A1)
- Anapc16 (anaphase promoting complex subunit 16)
- Appl2 (adaptor protein, phosphotyrosine interaction, PH domain and leucine zipper containing 2)
- Arhgap9 (Rho GTPase activating protein 9)
- Art1 (ADP-ribosyltransferase 1)
- Asb14 (ankyrin repeat and SOCS box-containing 14)
- Asb5 (ankyrin repeat and SOCs box-containing 5)
- Bckdha (branched chain ketoacid dehydrogenase E1, alpha polypeptide)
- Bdnf (brain derived neurotrophic factor)
- Cavin4 (caveolae associated 4)
- Ccnl2 (cyclin L2)
- Clk1 (CDC-like kinase 1)
- Coq2 (coenzyme Q2 4-hydroxybenzoate polyprenyltransferase)
- Cpe (carboxypeptidase E)
- Dbt (dihydrolipoamide branched chain transacylase E2)
- Ddo (D-aspartate oxidase)
- Decr1 (2,4-dienoyl CoA reductase 1, mitochondrial)
- Dele1 (DAP3 binding cell death enhancer 1)
- Dgat2 (diacylglycerol O-acyltransferase 2)
- Dhrs4 (dehydrogenase/reductase 4)
- Dmac2l (distal membrane arm assembly component 2 like)
- Dnajc7 (DnaJ heat shock protein family (Hsp40) member C7)
- Doc2g (double C2, gamma)
- Echdc2 (enoyl Coenzyme A hydratase domain containing 2)
- Echs1 (enoyl Coenzyme A hydratase, short chain, 1, mitochondrial)
- Egflam (EGF-like, fibronectin type III and laminin G domains)
- Ehbp1 (EH domain binding protein 1)
- Enpep (glutamyl aminopeptidase)
- Fam193b (family with sequence similarity 193, member B)
- Fbxo9 (F-box protein 9)
- Firre (functional intergenic repeating RNA element)
- Foxred1 (FAD-dependent oxidoreductase domain containing 1)
- Frem2 (Fras1 related extracellular matrix protein 2)
- Fsaf1 (40S small subunit processome assembly factor 1)
- Gadd45g (growth arrest and DNA-damage-inducible 45 gamma)
- Gatd3a (glutamine amidotransferase like class 1 domain containing 3A)
- Gcnt1 (glucosaminyl (N-acetyl) transferase 1, core 2)
- Gfm1 (G elongation factor, mitochondrial 1)
- Gm20559 (predicted gene, 20559)
- Gm20632
- Gnb3 (guanine nucleotide binding protein (G protein), beta 3)
- Gpsm1 (G-protein signalling modulator 1 (AGS3-like, C. elegans))
- Hadha (hydroxyacyl-CoA dehydrogenase trifunctional multienzyme complex subunit alpha)
- Hes6 (hairy and enhancer of split 6)
- Higd1a (HIG1 domain family, member 1A)
- Hmcn1 (hemicentin 1)
- Hnrnpa2b1 (heterogeneous nuclear ribonucleoprotein A2/B1)
- Hnrnph1 (heterogeneous nuclear ribonucleoprotein H1)
- Hnrnph3 (heterogeneous nuclear ribonucleoprotein H3)
- Iars2 (isoleucine-tRNA synthetase 2, mitochondrial)
- Ice1 (interactor of little elongation complex ELL subunit 1)
- Idh2 (isocitrate dehydrogenase 2 (NADP+), mitochondrial)
- Ift81 (intraflagellar transport 81)
- Igfbp3 (insulin-like growth factor binding protein 3)
- Ivd (isovaleryl coenzyme A dehydrogenase)
- Krt10 (keratin 10)
- Kyat3 (kynurenine aminotransferase 3)
- Ldhd (lactate dehydrogenase D)
- Lgals4 (lectin, galactose binding, soluble 4)
- Lmcd1 (LIM and cysteine-rich domains 1)
- Lmod3 (leiomodin 3 (fetal))
- Lrp11 (low density lipoprotein receptor-related protein 11)
- LTO1 (ABCE maturation factor)
- Gck (glucokinase)
- Mdp1 (magnesium-dependent phosphatase 1)
- Mettl25b (methyltransferase like 25B)
- Mlxipl (MLX interacting protein-like)
- Mpv17 (MpV17 mitochondrial inner membrane protein)
- Mrpl9 (mitochondrial ribosomal protein L9)
- Mrps25 (mitochondrial ribosomal protein S25)
- Msrb2 (methionine sulfoxide reductase B2)
- Myh7b (myosin, heavy chain 7B, cardiac muscle, beta)
- Mylk4 (myosin light chain kinase family, member 4)
- Myom2 (myomesin 2)
- Neat1 (nuclear paraspeckle assembly transcript 1 (non-protein coding))
- Nnt (nicotinamide nucleotide transhydrogenase)
- Nod1 (nucleotide-binding oligomerization domain containing 1)
- Tec (tec protein tyrosine kinase)
- P2rx5 (purinergic receptor P2X, ligand-gated ion channel, 5)
- Pacsin2 (protein kinase C and casein kinase substrate in neurons 2)
- Pacsin3 (protein kinase C and casein kinase substrate in neurons 3)
- Pank4 (pantothenate kinase 4)
- Pcca (propionyl-Coenzyme A carboxylase, alpha polypeptide)
- Pccb (propionyl Coenzyme A carboxylase, beta polypeptide)
- Pdk1 (pyruvate dehydrogenase kinase, isoenzyme 1)
- Phlda1 (pleckstrin homology like domain, family A, member 1)
- Phyh (phytanoyl-CoA hydroxylase)
- Pik3ip1 (phosphoinositide-3-kinase interacting protein 1)
- Plet1os (placenta expressed transcript 1, opposite strand)
- Plxna2 (plexin A2)
- Pmpca (peptidase (mitochondrial processing) alpha)
- Pnisr (PNN interacting serine/arginine-rich)
- Prkab2 (protein kinase, AMP-activated, beta 2 non-catalytic subunit)
- Pxdn (peroxidasin)
- Rab24 (RAB24, member RAS oncogene family)
- Pan2 (PAN2 poly(A) specific ribonuclease subunit)
- Reep1 (receptor accessory protein 1)
- Rgcc (regulator of cell cycle)
- Rilpl1 (Rab interacting lysosomal protein-like 1)
- Rnf207 (ring finger protein 207)
- Rpl12 (ribosomal protein L12)
- Rsrp1 (arginine/serine rich protein 1)
- Saraf (store-operated calcium entry-associated regulatory factor)
- Scube2 (signal peptide, CUB domain, EGF-like 2)
- Sdhd (succinate dehydrogenase complex, subunit D, integral membrane protein)
- Sema3g (sema domain, immunoglobulin domain (Ig), short basic domain, secreted, (semaphorin) 3G)
- Sesn1 (sestrin 1)
- Sh2d4a (SH2 domain containing 4A)
- Slc25a26 (solute carrier family 25 (mitochondrial carrier, phosphate carrier), member 26)
- Smarce1 (SWI/SNF related BAF chromatin remodeling complex subunit E1)
- Snai3 (snail family zinc finger 3)
- Spryd4 (SPRY domain containing 4)
- Sucla2 (succinate-Coenzyme A ligase, ADP-forming, beta subunit)
- Taf1a (TATA-box binding protein associated factor, RNA polymerase I, A)
- Tardbp (TAR DNA binding protein)
- Thrsp (thyroid hormone responsive)
- Tmem245 (transmembrane protein 245)
- Tmtc1 (transmembrane and tetratricopeptide repeat containing 1)
- Trap1 (TNF receptor-associated protein 1)
- Triap1 (TP53 regulated inhibitor of apoptosis 1)
- Trim25 (tripartite motif-containing 25)
- Trim39 (tripartite motif-containing 39)
- Trim56 (tripartite motif-containing 56)
- Tsc22d1 (TSC22 domain family, member 1)
- Upf3b (UPF3 regulator of nonsense transcripts homolog B (yeast))
- Ushbp1 (USH1 protein network component harmonin binding protein 1)
- Usp54 (ubiquitin specific peptidase 54)
- Xpo6 (exportin 6)
- Zfand2a (zinc finger, AN1-type domain 2A)
- Zfp963 (zinc finger protein 963)

Study: GSE11887
